# CPC001 PC3 24H-imd 0354-10.0

Organism: Homo sapiens
Source: Enrichr library LINCS L1000 Chem Pert
Set type: genes differentially expressed after treatment with a drug or compound
Resource: https://clue.io/

Up-regulated or higher (205):
ABR, ACAN, ACOX3, ACP1, ADCY2, ADCYAP1, ADH5, ADRA2A, AGPAT3, AKR1C2, AKR1C3, ANO1, ANO2, ANP32A, ANXA2P1, APOE, AQP1, ARF6, ARHGAP33, ARHGAP35, ARHGEF18, ARID1A, ARMC6, ASRGL1, ATP1A1,
ATP1B1, ATP2C1, ATP6V0E1, ATP6V1D, ATXN10, AURKB, BAP1, BBLN, BCL2L14, BEX4, BICD2, BTF3P11, C11orf71, C2CD5, C5, CABP5, CACNA1D, CALD1, CALM3, CAMKK2, CASP6, CAV2, CBFA2T3, CBLL1, CCDC59,
CCL25, CCNA2, CD4, CDC45, CDH3, CDHR1, CELSR3, CEP83, CHEK1, CHMP4A, CHRNG, CLCC1, CLIP1, CNKSR1, CNTN1, COL8A2, COPS7A, CORIN, CRLF2, CROCC, CST8, CT62, CTSB, CXCR3, DCAF10,
DCAF11, DCT, DHRS2, DHRS7, DHTKD1, DHX38, DNAH9, DNMT3L, DPT, DRD2, DSC2, EDA, EHD1, EMC7, EN1, EPN2, EPOR, ERC2, ERLIN1, EZH1, FAM53C, FBXL6, FBXO9, FOXC2, FOXE1,
FOXRED2, FSCN1, GDI2, GPR107, GRID2, GTF2F1, GTF3C1, GTPBP1, HEXB, HFE, HIGD1B, HIGD2A, HNF4G, HSD17B11, IGHM, IL22RA1, ITGB3, JPT2, JUN, KAT7, KHDRBS3, KIF2C, KLHL26, LAP3, LOXL1,
MAGEB2, MAIP1, MARK1, MNAT1, MPIG6B, MVB12B, NOP14-AS1, NPM1, NQO2, NR1I2, NR2F6, NR3C1, PHKB, PKP3, PLS1, PLSCR2, PLSCR4, PLVAP, PLXDC1, PLXNA1, PLXNB1, PMPCA, PNLIPRP2, PODXL, POLD4,
POLE2, POP5, POU5F1P4, PPFIBP1, PPP1R17, PPP2R5D, PRCP, PRKAG2, PROM1, PRP4K, PRPH, PRY, PTGES, PTK2B, PUDP, PWP1, RAD50, REX1BD, RFX1, RHO, RHOV, RIMS2, RNASEH2A, RPA2, SDHAF3,
SERPINB3, SGF29, SIKE1, SLC22A1, SLC22A5, SLC27A3, SLC29A1, SLC30A10, SLC38A6, SLC38A7, SMC1A, SNCA, SOD2, SPINK2, SPN, SPPL2B, SQLE, SRC, SRGN, SRPK3, SSTR3, ST3GAL6, SYK, TAF1A, TGFB2,
TRAP1, TRAPPC3, UBE2C, UBQLN2, VWA7

Down-regulated or lower (147):
CDKL3, P2RY14, AMH, DDR1, GPR161, FHL1, DDOST, GABRR2, HTR5A, COX6A1, BMAL1, TOR1A, CALML5, OR7A5, GTPBP4, ITIH4, KIAA0509, H2AC6, FADS3, AK2, KRT31, PTPRC, MAPKAPK2, SPAG7, COX5B,
FKBP1A, DEGS1, ATXN7L1, GJB5, CES3, CASK, ADAM5, CA4, P2RY2, ACOX1, AURKA, APC2, UFM1, CLN5, OTUB1, HSPG2, IDH3A, DCAKD, WASF3, ADRB2, JMJD7, PAFAH1B3, CCNP, CDC16, CASQ2,
EXOSC4, FAM149B1, GPX7, GRN, GUCY1A2, OXCT1, PLA2G15, EED, EPS15, DIMT1, KIF14, ELK4, HMGCS1, IKBKE, TDRD3, NRAS, ACTR5, CELA2B, ZMYM2, ALX4, CYP1A1, LYRM1, FLAD1, ARL2BP, IFNAR1,
RBCK1, PDE4DIP, DNAJC1, MOG, KATNA1, MAOB, RREB1, FGFR3, TRAPPC6A, IDH1, CD209, COPE, AMD1, KIR3DL1, DNAH6, OLFML2B, BCL7A, BAHD1, ALAD, ACTB, TARBP1, KIR2DS5, AHCYL2, E2F3, ANO10,
ADGRB1, CADM4, ADAM22, ESRRA, GAPDH, IFT122, KAT8, C19orf53, CYP21A2, STAT5B, ARL1, CEP85, EHD2, GZMK, FGF2, CNOT4, CACNA1I, DDX3X, ASTN1, COPZ2, DNM1, SLC5A6, ASB4, APC, LINC00652,
GFI1B, CD80, BCL6, H2AC4, CACNG2, BCAR3, SHTN1, ADCY1, FGA, GABRG2, PGGT1B, PGM5, GPRASP3, ADGRE3, HADHA, ATXN2, ZC2HC1C, ARHGAP25, HDAC6, P2RY13, KLHDC8A, FLJ11292
